Organism: Homo sapiens
Source: Enrichr library LINCS L1000 Chem Pert
Set type: genes differentially expressed after treatment with a drug or compound
Resource: https://clue.io/

Up-regulated or higher (98):
ACAA2, ADAP1, ADAR, ALG12, ARIH1, ASB8, ASIC2, ATP11B, ATP2B1, ATXN2L, BLTP2, BMP10, BZW1, C1orf35, C2CD5, CA3, CAPRIN1, CEP68, CEP76, CLCNKB, CLDN15, CLN8, CLU, CPD, CYP51A1,
DBI, DDX28, DMWD, DPF2, DTNA, DYNLT3, ENSA, EPOR, EYA2, FBLN2, GINS3, GNL2, HAVCR1, HUNK, IFT81, IL6ST, ITCH, ITGA2B, ITGA4, ITGB1, KCNMA1, KCNQ2, LDAH, LILRB3, LOC145678,
MARS1, MIA2, MLEC, NCK2, NPEPL1, NPHP4, NR0B2, NRXN2, PAX8, PCMT1, PDK3, PHKA1, PKLR, PLCE1, PLSCR2, POLR1HASP, PPIL2, PPP1R14B, PPP1R7, PRAF2, PWP1, RACGAP1, REEP4, RPA1, RREB1,
SHTN1, SLC27A3, SLC30A10, SOX11, ST8SIA3, SYNRG, USP15, WNT7A, WSB2, WWC2, XK, ZNF329, ZNF839, ZNF84, ZNF93, ZNHIT1, ZNRF4, ZP2, ZPBP, ZRSR2, ZSCAN12, ZZEF1, ZZZ3

Down-regulated or lower (66):
- CDC14B (cell division cycle 14B)
- ZNF862 (zinc finger protein 862)
- NUP160 (nucleoporin 160)
- KRT31 (keratin 31)
- ASH1L (ASH1 like histone lysine methyltransferase)
- ARHGAP35 (Rho GTPase activating protein 35)
- BAIAP2L2 (BAR/IMD domain containing adaptor protein 2 like 2)
- ADCY2 (adenylate cyclase 2)
- ST3GAL6 (ST3 beta-galactoside alpha-2,3-sialyltransferase 6)
- CSPG4 (chondroitin sulfate proteoglycan 4)
- APOE (apolipoprotein E)
- BCLAF1 (BCL2 associated transcription factor 1)
- ASMT (acetylserotonin O-methyltransferase)
- ENPP1 (ectonucleotide pyrophosphatase/phosphodiesterase 1)
- APRT (adenine phosphoribosyltransferase)
- AKT3 (AKT serine/threonine kinase 3)
- ITGB3 (integrin subunit beta 3)
- CPNE6 (copine 6)
- EPRS1 (glutamyl-prolyl-tRNA synthetase 1)
- BMP7 (bone morphogenetic protein 7)
- APMAP (adipocyte plasma membrane associated protein)
- PMPCA (peptidase, mitochondrial processing subunit alpha)
- ATXN7L1 (ataxin 7 like 1)
- PRKAR1B (protein kinase cAMP-dependent type I regulatory subunit beta)
- CHIC2 (cysteine rich hydrophobic domain 2)
- AGK (acylglycerol kinase)
- ACTC1 (actin alpha cardiac muscle 1)
- GNAS (GNAS complex locus)
- AP1S2 (adaptor related protein complex 1 subunit sigma 2)
- NRCAM (neuronal cell adhesion molecule)
- AKR1C1 (aldo-keto reductase family 1 member C1)
- TMEM230 (transmembrane protein 230)
- DHRS12 (dehydrogenase/reductase 12)
- HCG4B (HLA complex group 4B)
- CCHCR1 (coiled-coil alpha-helical rod protein 1)
- ACRV1 (acrosomal vesicle protein 1)
- BAHD1 (bromo adjacent homology domain containing 1)
- ERG (ETS transcription factor ERG)
- RARB (retinoic acid receptor beta)
- ADSL (adenylosuccinate lyase)
- PCK2 (phosphoenolpyruvate carboxykinase 2, mitochondrial)
- BNC2 (basonuclin zinc finger protein 2)
- NR2F6 (nuclear receptor subfamily 2 group F member 6)
- APOD (apolipoprotein D)
- CCDC25 (coiled-coil domain containing 25)
- AMBN (ameloblastin)
- ADGRB1 (adhesion G protein-coupled receptor B1)
- CD24 (CD24 molecule)
- ZNF821 (zinc finger protein 821)
- PNLIPRP2 (pancreatic lipase related protein 2 (gene/pseudogene))
- ATP2B3 (ATPase plasma membrane Ca2+ transporting 3)
- ALMS1 (ALMS1 centrosome and basal body associated protein)
- RAB27A (RAB27A, member RAS oncogene family)
- LPGAT1 (lysophosphatidylglycerol acyltransferase 1)
- ISL1 (ISL LIM homeobox 1)
- C6orf62 (chromosome 6 open reading frame 62)
- APOC4 (apolipoprotein C4)
- GPR22 (G protein-coupled receptor 22)
- GRWD1 (glutamate rich WD repeat containing 1)
- BRCA2 (BRCA2 DNA repair associated)
- ZMYM2 (zinc finger MYM-type containing 2)
- HEMK1 (HemK methyltransferase 1, mitochondrial release factors N(5)-glutamine)
- AGL (amylo-alpha-1,6-glucosidase and 4-alpha-glucanotransferase)
- ATP6V1C1 (ATPase H+ transporting V1 subunit C1)
- ASGR2 (asialoglycoprotein receptor 2)
- HLA-DRA (major histocompatibility complex, class II, DR alpha)

Set: CPC006 NCIH1694 6H-prima-1 met-10.0
